Pyridoxine_HepG2/C3A
Homo sapiens, Harmonizome dataset Tahoe Therapeutics Tahoe 100M Perturbation Atlas

Pyridoxine perturbation in HepG2/C3A cell line (Tahoe Therapeutics)

Set type: drug perturbation
Association: gene-drug perturbation associations by differential expression of gene following drug perturbation
Measurement: gene expression by RNA-seq

Increased expression (100):
- SERPINA1 (serpin family A member 1)
- ERRFI1 (ERBB receptor feedback inhibitor 1)
- PLOD2 (procollagen-lysine,2-oxoglutarate 5-dioxygenase 2)
- SERPINE1 (serpin family E member 1)
- HSP90AB1 (heat shock protein 90 alpha family class B member 1)
- HSP90B1 (heat shock protein 90 beta family member 1)
- P4HA1 (prolyl 4-hydroxylase subunit alpha 1)
- SPTBN1 (spectrin beta, non-erythrocytic 1)
- ENO1 (enolase 1)
- DSPP (dentin sialophosphoprotein)
- GBE1 (1,4-alpha-glucan branching enzyme 1)
- NEDD9 (neural precursor cell expressed, developmentally down-regulated 9)
- FNDC3B (fibronectin type III domain containing 3B)
- ELL2 (elongation factor for RNA polymerase II 2)
- RALGAPA2 (Ral GTPase activating protein catalytic subunit alpha 2)
- SVIL (supervillin)
- NDRG1 (N-myc downstream regulated 1)
- DDIT4 (DNA damage inducible transcript 4)
- TF (transferrin)
- GOLGA4 (golgin A4)
- HIVEP2 (HIVEP zinc finger 2)
- VEGFA (vascular endothelial growth factor A)
- HSPD1 (heat shock protein family D (Hsp60) member 1)
- ZNF292 (zinc finger protein 292)
- ESYT2 (extended synaptotagmin 2)
- ERO1A (endoplasmic reticulum oxidoreductase 1 alpha)
- FHIP1A (FHF complex subunit HOOK interacting protein 1A)
- IGFBP1 (insulin like growth factor binding protein 1)
- MBNL2 (muscleblind like splicing regulator 2)
- AFDN (afadin, adherens junction formation factor)
- EPAS1 (endothelial PAS domain protein 1)
- DSCAM (DS cell adhesion molecule)
- FAM13A (family with sequence similarity 13 member A)
- INSIG2 (insulin induced gene 2)
- ROBO1 (roundabout guidance receptor 1)
- PTTG1IP (PTTG1 interacting protein)
- PABPC1 (poly(A) binding protein cytoplasmic 1)
- KDM3A (lysine demethylase 3A)
- C3 (complement C3)
- TBC1D8 (TBC1 domain family member 8)
- ID2 (inhibitor of DNA binding 2)
- KTN1 (kinectin 1)
- BNIP3L (BCL2 interacting protein 3 like)
- MBNL1 (muscleblind like splicing regulator 1)
- ARFGEF3 (ARFGEF family member 3)
- GAPDH (glyceraldehyde-3-phosphate dehydrogenase)
- FBXO42 (F-box protein 42)
- CRY1 (cryptochrome circadian regulator 1)
- JMJD1C (jumonji domain containing 1C)
- RPS6 (ribosomal protein S6)
- SYNE1 (spectrin repeat containing nuclear envelope protein 1)
- PCBP2 (poly(rC) binding protein 2)
- QKI (QKI, KH domain containing RNA binding)
- MXI1 (MAX interactor 1, dimerization protein)
- RBM39 (RNA binding motif protein 39)
- PDIA6 (protein disulfide isomerase family A member 6)
- WDR45B (WD repeat domain 45B)
- WWC2 (WW and C2 domain containing 2)
- RB1CC1 (RB1 inducible coiled-coil 1)
- GRK3 (G protein-coupled receptor kinase 3)
- SPAG9 (sperm associated antigen 9)
- APLP2 (amyloid beta precursor like protein 2)
- CANX (calnexin)
- NGLY1 (N-glycanase 1)
- HELZ (helicase with zinc finger)
- ANKRD12 (ankyrin repeat domain 12)
- BHLHE40 (basic helix-loop-helix family member e40)
- NUP58 (nucleoporin 58)
- FBF1 (Fas binding factor 1)
- LDHA (lactate dehydrogenase A)
- KMT2C (lysine methyltransferase 2C)
- RICTOR (RPTOR independent companion of MTOR complex 2)
- RYBP (RING1 and YY1 binding protein)
- RBPJ (recombination signal binding protein for immunoglobulin kappa J region)
- BTAF1 (B-TFIID TATA-box binding protein associated factor 1)
- NAMPT (nicotinamide phosphoribosyltransferase)
- RNF19A (ring finger protein 19A, RBR E3 ubiquitin protein ligase)
- KMT2E (lysine methyltransferase 2E (inactive))
- TNS1 (tensin 1)
- ZNF638 (zinc finger protein 638)
- HSP90AA1 (heat shock protein 90 alpha family class A member 1)
- BNIP3 (BCL2 interacting protein 3)
- GSE1 (Gse1 coiled-coil protein)
- MAP3K2 (mitogen-activated protein kinase kinase kinase 2)
- EIF3A (eukaryotic translation initiation factor 3 subunit A)
- PDE8A (phosphodiesterase 8A)
- SEC24A (SEC24 homolog A, COPII component)
- KIF1B (kinesin family member 1B)
- MLLT10 (MLLT10 histone lysine methyltransferase DOT1L cofactor)
- NAP1L1 (nucleosome assembly protein 1 like 1)
- RERE (arginine-glutamic acid dipeptide repeats)
- MDM2 (MDM2 proto-oncogene)
- KDM5B (lysine demethylase 5B)
- AGAP1 (ArfGAP with GTPase domain, ankyrin repeat and PH domain 1)
- BIRC6 (baculoviral IAP repeat containing 6)
- NIPBL (NIPBL cohesin loading factor)
- TXNRD1 (thioredoxin reductase 1)
- FOSB (FosB proto-oncogene, AP-1 transcription factor subunit)
- PER2 (period circadian regulator 2)
- CPE (carboxypeptidase E)

Decreased expression (100):
- IGF2 (insulin like growth factor 2)
- TMSB10 (thymosin beta 10)
- VCL (vinculin)
- GPC6 (glypican 6)
- AKAP12 (A-kinase anchoring protein 12)
- TPT1 (tumor protein, translationally-controlled 1)
- ITGAV (integrin subunit alpha V)
- NKD1 (NKD inhibitor of Wnt signaling pathway 1)
- TM4SF1 (transmembrane 4 L six family member 1)
- EHBP1 (EH domain binding protein 1)
- DCBLD2 (discoidin, CUB and LCCL domain containing 2)
- STAT1 (signal transducer and activator of transcription 1)
- GPAM (glycerol-3-phosphate acyltransferase, mitochondrial)
- NPAS2 (neuronal PAS domain protein 2)
- ZBTB20 (zinc finger and BTB domain containing 20)
- APOA2 (apolipoprotein A2)
- PTCHD4 (patched domain containing 4)
- APOB (apolipoprotein B)
- HMGA1 (high mobility group AT-hook 1)
- DLC1 (DLC1 Rho GTPase activating protein)
- IFI6 (interferon alpha inducible protein 6)
- FRMD5 (FERM domain containing 5)
- SLC38A2 (solute carrier family 38 member 2)
- BCL2L1 (BCL2 like 1)
- ABTB3 (ankyrin repeat and BTB domain containing 3)
- EGR1 (early growth response 1)
- RPS24 (ribosomal protein S24)
- PLCB1 (phospholipase C beta 1)
- MAML2 (mastermind like transcriptional coactivator 2)
- GPC3 (glypican 3)
- RNF213 (ring finger protein 213)
- RIGI (RNA sensor RIG-I)
- RPS21 (ribosomal protein S21)
- MRTFA (myocardin related transcription factor A)
- ACTN4 (actinin alpha 4)
- DST (dystonin)
- GMDS (GDP-mannose 4,6-dehydratase)
- TRIM26 (tripartite motif containing 26)
- SLC6A14 (solute carrier family 6 member 14)
- RPL35A (ribosomal protein L35a)
- PTPRK (protein tyrosine phosphatase receptor type K)
- DDX5 (DEAD-box helicase 5)
- ACTG1 (actin gamma 1)
- SCN9A (sodium voltage-gated channel alpha subunit 9)
- ARHGEF18 (Rho/Rac guanine nucleotide exchange factor 18)
- SMURF2 (SMAD specific E3 ubiquitin protein ligase 2)
- DNAH17 (dynein axonemal heavy chain 17)
- MX2 (MX dynamin like GTPase 2)
- ATP1A4 (ATPase Na+/K+ transporting subunit alpha 4)
- SLC16A3 (solute carrier family 16 member 3)
- TPM1 (tropomyosin 1)
- DHRS3 (dehydrogenase/reductase 3)
- ISG15 (ISG15 ubiquitin like modifier)
- RAPGEF5 (Rap guanine nucleotide exchange factor 5)
- FARP1 (FERM, ARH/RhoGEF and pleckstrin domain protein 1)
- PARP14 (poly(ADP-ribose) polymerase family member 14)
- IFITM1 (interferon induced transmembrane protein 1)
- PTPRF (protein tyrosine phosphatase receptor type F)
- UBASH3B (ubiquitin associated and SH3 domain containing B)
- TGFBI (transforming growth factor beta induced)
- HMGA2 (high mobility group AT-hook 2)
- NRIP1 (nuclear receptor interacting protein 1)
- RPL23 (ribosomal protein L23)
- ZFHX3 (zinc finger homeobox 3)
- FERMT1 (FERM domain containing kindlin 1)
- HELZ2 (helicase with zinc finger 2)
- LPP (LIM domain containing preferred translocation partner in lipoma)
- RPL34 (ribosomal protein L34)
- SRGAP1 (SLIT-ROBO Rho GTPase activating protein 1)
- SP100 (SP100 nuclear body protein)
- VPS54 (VPS54 subunit of GARP complex)
- ZNFX1 (zinc finger NFX1-type containing 1)
- PITPNC1 (phosphatidylinositol transfer protein cytoplasmic 1)
- MYO1E (myosin IE)
- GNB1 (G protein subunit beta 1)
- MAP4K4 (mitogen-activated protein kinase kinase kinase kinase 4)
- OSMR (oncostatin M receptor)
- RPL26 (ribosomal protein L26)
- ARL5A (ARF like GTPase 5A)
- PDGFB (platelet derived growth factor subunit B)
- HIF1A (hypoxia inducible factor 1 subunit alpha)
- SPATS2L (spermatogenesis associated serine rich 2 like)
- NHSL1 (NHS like 1)
- SOX5 (SRY-box transcription factor 5)
- EIF2AK2 (eukaryotic translation initiation factor 2 alpha kinase 2)
- LIMS1 (LIM zinc finger domain containing 1)
- SLC7A1 (solute carrier family 7 member 1)
- RSU1 (Ras suppressor protein 1)
- ATXN1 (ataxin 1)
- KRT8 (keratin 8)
- AMBP (alpha-1-microglobulin/bikunin precursor)
- PLSCR1 (phospholipid scramblase 1)
- SNTB1 (syntrophin beta 1)
- RBBP6 (RB binding protein 6, ubiquitin ligase)
- ARHGAP9 (Rho GTPase activating protein 9)
- RALY (RALY heterogeneous nuclear ribonucleoprotein)
- FNDC3A (fibronectin type III domain containing 3A)
- SOX4 (SRY-box transcription factor 4)
- MIDN (midnolin)
- ETFB (electron transfer flavoprotein subunit beta)
